Silenced gene: TBCB
Species: Homo sapiens
Database: CM4AI KOLF21J CRISPRi Gene Perturbation Atlas, Harmonizome

Up-regulated genes (675):
AARD AASS ABCB6 ABCG1 ABHD17A ABTB1 ACADSB ACAP3 ACOT11 ACTC1 ACVR1C ADAM32 ADAP1 ADCK1 ADGRL2 ADGRL4 ADHFE1 ADM2 ADORA2A ADSS1 AFG2B AGBL3 AIFM2 AKAP5 ALG10
ALKBH3 ALOX5 ALPK2 ANKDD1A ANKRD13D ANKRD42 ANKRD49 ANO7 ANPEP AP1AR AP4M1 ARFGAP1 ARHGEF19 ARHGEF5 ARL10 ARL6 ARPC3 ARRB1 ASGR1 ASIC1 ATG2A ATG4D ATOSA ATOSB ATP10A
ATP13A1 ATP9A ATRIP AVPI1 BAALC BANK1 BAZ2B BCL2L11 BMP6 BRD3OS BRPF1 BST2 BTK BUB1B-PAK6 C12orf42 C12orf43 C13orf42 C16orf96 C1S C2CD4D C2orf72 C6orf47 CA1 CA11 CACNG4
CACNG5 CADM2 CADM4 CAMKMT CAP1 CAPN3 CASQ1 CCDC102A CCDC102B CCDC152 CCDC7 CCL5 CCM2L CCNG2 CCNQ CD151 CD37 CDC42BPG CDCP2 CDH13 CDH20 CDHR3 CDKL4 CEACAM1 CEBPG
CENPK CEP104 CEP170B CGRRF1 CHCT1 CHRNB3 CHST7 CHTF18 CKMT2 CLASP1 CLK2 CLN3 CNEP1R1 CNKSR1 CNTRL COASY COL17A1 COL6A2 COMTD1 COX18 CRLF2 CSGALNACT2 CSRNP1 CTDP1 CXCL1
CXCL2 CYB5R1 CYP2U1 CYRIA DACT2 DCAF12L2 DCHS1 DCUN1D3 DCX DDB1 DEGS1 DENND4B DERL3 DFFB DHRS13 DHTKD1 DHX38 DIO2 DMWD DNA2 DNAH7 DNAJB1 DNAJB12 DNAJB4 DOHH
DPH1 DPYS DRAM1 DRICH1 DYNLT5 E2F6 EAF1 ECD EDA2R EED EEF1G EEF2KMT EFCAB5 EFHD1 EFNA1 EGLN1 EHD3 EIF5A2 ENPP4 ENTPD2 ENTPD5 EPDR1 ERAL1 ERLIN1 ERN1
ERN2 EVC2 EWSR1 EYA1 EYA2 F3 FABP3 FABP7 FAM110A FAM184B FAM20A FAM43A FAM53B FAM90A1 FBF1 FBN1 FBXL19 FBXO32 FBXO42 FBXO44 FBXO6 FBXO8 FGF11 FKBP2 FNDC5
FOXL2 FRMPD4 FSAF1 FSCN1 FXYD7 GABBR1 GAL3ST1 GALNS GALT GANC GAS2L3 GCH1 GDAP2 GDF3 GDPD1 GKAP1 GLDN GLIPR1 GLIS2 GLRA2 GNAO1 GOLT1A GPER1 GPN2 GPR135
GREB1L GRM2 GRM4 GSG1L GUK1 H2AC16 H2AC21 H2BC8 H3C6 HAO2 HCCS HFE HINT3 HMOX1 HMSD HRH2 HS3ST2 HSBP1L1 HSPA12A HSPA1B HSPB8 HSPG2 ICOSLG IFFO1 IFFO2
IFI16 IFNAR2 IGSF23 IGSF5 IKZF1 IL17RC IL27RA IL7 ILRUN IMMP1L INA INPP5B IPPK IQCM ISCU ITGA9 ITGB8 ITLN2 ITPRIPL2 JADE3 JAK2 JDP2 KBTBD4 KCNC1 KCNK6
KCNMB3 KEL KIAA0513 KIRREL3 KLHL1 KLHL31 KLHL32 KPNA4 LACC1 LCP1 LGALS3BP LHX8 LIF LIN7C LINS1 LMBRD2 LMOD1 LOC124902694 LOC124904942 LOXL1 LOXL3 LOXL4 LRFN2 LRFN3 LRP1B
LRRC17 LRRN3 LRRTM4 LSMEM1 LURAP1 LYPD1 LZTS3 MACF1 MADD MAGEH1 MAN2C1 MANEAL MAP3K15 MAP3K8 MAPK7 MATN1 MBNL3 MCOLN2 MDGA2 MECR MED8 METTL14 METTL16 MFHAS1 MGARP
MICB MINDY4 MINDY4B MIX23 MOAP1 MOB3C MORF4L1 MORN2 MPP1 MPPE1 MPV17L2 MRAP MRPL17 MRTFB MSANTD4 MSANTD7 MSH5 MT1X MVB12B MYCBPAP MYD88 MYNN MYO15B MYO1F MYO3B
MYOM1 MYRIP NAA50 NACAD NAP1L2 NAT9 NBPF3 NCSTN NEK6 NGF NKAPD1 NMNAT3 NOC4L NODAL NOS1 NOS1AP NOTCH2NLC NPAT NPHP4 NPIPA1 NR1H2 NR1H3 NRSN2 NTN1 NTN5
NUBP2 NUDT12 NUDT14 NUDT22 OAF OMA1 ONECUT1 OPRD1 OR3A2 OR4D9 P4HA2 PABIR1 PADI3 PAPPA2 PAQR5 PCDH10 PCDH12 PCDHGA6 PCED1B PCSK2 PCSK9 PDE2A PDP1 PDZRN4 PEAK3
PER1 PEX11B PEX39 PEX6 PF4 PGBDF PHC3 PHETA2 PHOX2A PIGH PIK3C2B PIK3R5 PIM2 PKNOX2 PLA2G7 PLAAT4 PLAG1 PLAU PLCB3 PLD6 PLK3 PLOD3 PNMA3 PNPLA7 POMK
PON3 POU2F2 PPP1R13L PPP1R26 PPP2R2A PPP3CC PPP6R2 PRCD PRDM16 PREP PRICKLE3 PSKH1 PTGR1 PTPN21 PTX3 PUDP PYCR2 PYROXD1 PZP RAB11FIP3 RAB24 RAB30 RAB33A RAB4B RAB6A
RAPGEF1 RARA RASGRP3 RBM11 RBP1 RBP5 RCBTB2 RDH5 REC114 REL REPS2 RFX2 RFX8 RGL4 RGP1 RGS16 RHCE RHOU RIN2 RIPK2 RNF144B RNF222 RNF32 RNF43 RNFT2
RNLS RO60 ROBO2 RPUSD4 RTL10 RUMY4 RUVBL2 S1PR2 SACK1G SAFB2 SAMD10 SAPCD2 SCARA3 SCARA5 SCCPDH SDR42E1 SEC14L5 SELENON SEMA3D SEMA4A SERF1A SEZ6L SFXN4 SGSM2 SH2D3C
SH3BGRL2 SH3BP2 SH3RF3 SHANK1 SHANK2 SHANK3 SHC1 SHC3 SHISAL1 SIGLEC15 SIRT7 SIX5 SLA2 SLC1A4 SLC24A1 SLC25A22 SLC2A8 SLC35A1 SLC5A2 SLC68A1 SMAD9 SMAGP SMC3 SMIM24 SMIM29
SNAP25 SNTB1 SNX27 SNX32 SORCS3 SPACA6 SPACA9 SPATA2L SPATC1 SPIN2B SPIN4 SPIRE2 SPSB1 SRCIN1 SRPX ST6GAL1 ST8SIA2 STAM2 STAT4 STK32A STMN2 STMN3 STPG1 SULF2 SULT1C4
SUN2 SUSD4 SUV39H1 SYCP2L SYK SYN1 SYT12 SYT13 TAF9B TAFA5 TAOK2 TBC1D20 TDRKH TEK TEX261 TGFB3 TINAGL1 TLL2 TMCC3 TMEM120A TMEM145 TMEM266 TMEM269 TMEM35A TMPRSS11E
TMPRSS9 TMUB2 TNFRSF25 TNFSF13 TNIP1 TNNT2 TOMM40L TOP3B TRIB3 TRIM4 TRIM45 TRIML2 TRMT2A TRPC5 TRPT1 TSC22D3 TSHB TSPOAP1 TTC33 TTYH2 TUBB4A TYW5 UBL7 UBTD1 ULK2
ULK3 UMPS UNC13D UNC93B1 UPK3A UPK3B USF1 USF2 USH2A USP12 USP18 USP20 USP24 USP51 VAMP2 VEGFD VMAC VPS37C VPS4B VWCE WAS WDR12 WDR46 WDR55 WFDC3
WHRN WIPF3 XKR5 XKRX XRRA1 XTBD1 YJU2 YOD1 ZDHHC18 ZFAND5 ZFHX4 ZFP36 ZFP69B ZIC1 ZKSCAN4 ZKSCAN8 ZNF141 ZNF174 ZNF18 ZNF181 ZNF226 ZNF23 ZNF250 ZNF276 ZNF30
ZNF319 ZNF385C ZNF395 ZNF416 ZNF443 ZNF45 ZNF470 ZNF510 ZNF543 ZNF546 ZNF573 ZNF586 ZNF630 ZNF646 ZNF668 ZNF687 ZNF707 ZNF746 ZNF750 ZNF792 ZNF804B ZNF875 ZSCAN16 ZSCAN25 ZSCAN29
